Gene list: CPC018 HT29 6H-BRD-K10705233-10.0
Species: Homo sapiens
Database: Enrichr library LINCS L1000 Chem Pert
Set type: genes differentially expressed after treatment with a drug or compound
Resource: https://clue.io/

Up-regulated or higher (31):
- ATP2B1 (ATPase plasma membrane Ca2+ transporting 1)
- CMPK1 (cytidine/uridine monophosphate kinase 1)
- ZSCAN16 (zinc finger and SCAN domain containing 16)
- ZSCAN12 (zinc finger and SCAN domain containing 12)
- ZNF839 (zinc finger protein 839)
- ADH5 (alcohol dehydrogenase 5 (class III), chi polypeptide)
- POLR1HASP (POLR1H antisense, pseudogene)
- PLXND1 (plexin D1)
- FYN (FYN proto-oncogene, Src family tyrosine kinase)
- MSH6 (mutS homolog 6)
- ZZEF1 (zinc finger ZZ-type and EF-hand domain containing 1)
- ARHGAP25 (Rho GTPase activating protein 25)
- PTK2B (protein tyrosine kinase 2 beta)
- APEH (acylaminoacyl-peptide hydrolase)
- URI1 (URI1 prefoldin like chaperone)
- ZP2 (zona pellucida glycoprotein 2)
- DAP (death associated protein)
- JPT2 (Jupiter microtubule associated homolog 2)
- ATN1 (atrophin 1)
- CASKIN2 (CASK interacting protein 2)
- ZRSR2 (zinc finger CCCH-type, RNA binding motif and serine/arginine rich 2)
- ZNF93 (zinc finger protein 93)
- ZNHIT1 (zinc finger HIT-type containing 1)
- ZNRF4 (zinc and ring finger 4)
- ICAM3 (intercellular adhesion molecule 3)
- CPNE3 (copine 3)
- ARFGAP1 (ARF GTPase activating protein 1)
- GYS1 (glycogen synthase 1)
- ZYX (zyxin)
- ZPBP (zona pellucida binding protein)
- ZNF84 (zinc finger protein 84)

Down-regulated or lower (17):
- ABHD2 (abhydrolase domain containing 2, acylglycerol lipase)
- ADCK2 (aarF domain containing kinase 2)
- AP3D1 (adaptor related protein complex 3 subunit delta 1)
- AZU1 (azurocidin 1)
- BRAP (BRCA1 associated protein)
- DNPH1 (2'-deoxynucleoside 5'-phosphate N-hydrolase 1)
- DPY19L2P2 (DPY19L2 pseudogene 2)
- DPYD (dihydropyrimidine dehydrogenase)
- EIF3M (eukaryotic translation initiation factor 3 subunit M)
- FAM120A (family with sequence similarity 120 member A)
- FRZB (frizzled related protein)
- KNOP1 (lysine rich nucleolar protein 1)
- PLCB3 (phospholipase C beta 3)
- ZSCAN18 (zinc finger and SCAN domain containing 18)
- ZSCAN2 (zinc finger and SCAN domain containing 2)
- ZWILCH (zwilch kinetochore protein)
- ZWINT (ZW10 interacting kinetochore protein)
